# CPC011 A549 24H-idarubicin hcl-10.0

Organism: Homo sapiens
Source: Enrichr library LINCS L1000 Chem Pert
Set type: genes differentially expressed after treatment with a drug or compound
Resource: https://clue.io/

Up-regulated or higher (102):
ABI2, PHC1, CREM, IGFALS, IL1R1, EHD3, ACSBG1, HUS1, IGF2R, PTMA, ZRSR2, COLGALT2, C6orf47, TAF6, LPCAT4, NOX4, ZNRF4, PPFIBP2, ANKRD26, LIMK2, ARHGAP19, GNL3L, P2RY2, INPP5B, CD4,
AOX1, AKTIP, INHBE, NRP1, ALPK1, MAP4K5, CCL17, MYCBP, SEC63, CDKN1B, HIC2, HNRNPL, IPO7, FBXO24, MPP3, ADAM17, PPIA, ATXN2L, MAPRE3, HUNK, NFIB, NR3C1, CPSF7, IFNW1, NUSAP1,
IL27RA, ITPR1, SYNRG, ETF1, SYNE2, NRXN2, KCNMA1, NPRL3, SOS2, TCF12, ATF5, ZNHIT3, COPZ1, ABI3BP, ATP6V0A1, ADCK2, NRSN2, NEU2, DPT, ASB4, EID1, PPP1R9A, BCL6, CD164, WDR59,
DBP, SHTN1, LILRA2, CD84, NRTN, TM9SF1, PRDM5, ADRA1A, ADAP1, TNFRSF11B, RASA1, ZNHIT6, OSBPL7, ARHGAP22, ZNF787, PREPL, HSPG2, CLCNKB, DTX2, IL22RA1, BBIP1, INO80B, NPAS2, PNOC, ACBD3,
MLNR, ITGB4

Down-regulated or lower (79):
ABCF1, ADCY1, ADH5, AGK, AJAP1, AP3S2, APEH, APOC4, APOE, ARID5B, ARRB2, ATP6V1D, AUP1, BHLHE40, BNC2, BRCA2, CASKIN2, CBR3, CCDC144A, CCNL1, CD6, CD81, CDC25B, CDHR1, CENPC,
CHD3, CHRNA5, CIAO3, CNOT4, DBI, DDX4, DIAPH1, DMXL2, DPP3, DSP, ELK4, EML3, EP300, FAT1, FBXL12, FBXW7, FGFR2, FOXA2, FTCD, GLI2, GRB10, GTF2E2, HAND2, HDGFL3, HGFAC,
INPP1, IPO13, IQGAP1, JADE2, JMJD6, KAT6A, KIF14, LINC00588, LRP10, NOP14-AS1, NR1H2, NUP62, PAX8, PGM1, PHGDH, PLS1, PTK2B, PTPRK, RAB27A, RHOV, SCP2, SGCB, SMIM8, SMNDC1, STAT5B,
TMCO1, USP14, VGLL4, ZMIZ1
